Set: LJP009 HEPG2 24H-PF-3758309-10
Species: Homo sapiens
Database: Enrichr library LINCS L1000 Chem Pert
Set type: genes differentially expressed after treatment with a drug or compound
Resource: https://clue.io/

Up-regulated or higher (156):
ABHD4, ADO, AKR1C1, AMFR, ANPEP, ASAP2, BACE2, BASP1, BHLHE41, BLCAP, CAV2, CCL4, CCL5, CCN1, CD14, CD81, CD99, CDK5R1, CDKN1A, CELF2, CHN1, CLCN4, CLU, COL11A1, COLGALT2,
CRISPLD2, CRTAP, CST3, CTSW, CXCL10, CXCL9, DNAJC6, DRAP1, DUSP14, DUSP4, DYRK2, E2F2, EGR2, ENTPD1, F12, FCER1G, FCGR1BP, FGL2, FMO2, GAA, GAD1, GADD45A, GADD45B, GAS1, GATA3,
GBP1, GCLC, GLUL, GNLY, GNS, GOLGA8H, GPNMB, GRN, GSDME, GZMA, H1-2, H2BC12, H4C8, HEXB, HLA-DPA1, HLA-E, HLA-F, HMGCS2, IER5, IFI27, IL2RB, IRS2, ITGAM, ITPR1, KANK1,
KCNMA1, LAMP1, LAMP2, LILRB4, LRP10, LRPAP1, MAFB, MAN2B1, MAN2B2, MDFIC, MINDY1, MME, MXRA7, NDUFA1, NFKBIA, NKG7, NLGN4X, NOX4, NR1D2, NUPR1, OGFOD3, PALLD, PDK4, PER2, PER3,
PLAAT4, PLBD1, PLXNB2, POLR2L, PPT1, PRF1, PRKD1, PROS1, PSMB9, PTGER4, PTGS1, PTN, QPCT, RARRES1, RCN1, RGS1, RND3, RTN1, RUFY3, S100A10, SCG2, SCPEP1, SDC2, SERPINA1, SERPINE1,
SHOX2, SLAMF8, SLC12A8, SLC1A3, SLC26A2, SLC30A1, SLC67A1, SNAI2, SNHG32, SPON1, SSPN, SUCLG2, SULF1, SYNGR3, TARP, TENT5A, TM9SF3, TMPRSS3, TPP1, TRD, TRDV3, TSKU, TWIST1, TXNIP, TYROBP,
XYLT1, ZBTB43, ZDHHC11, ZMAT3, ZNF331, ZNF91

Down-regulated or lower (100):
ACTR2, ADGRG6, AK1, ANXA7, BZW2, CASP7, CCL20, CCNA2, CD200, CD24, CDC20, CDK1, CEACAM5, CHEK2, CHORDC1, CKS2, CLPX, COL9A3, CPA3, CYB5R2, DCK, DCPH1, DNAJA1, DNMT3A, DPYSL2,
DYNLT1, ELN, EPB41L2, EZH2, EZR, F2RL1, FABP5, FGB, FGG, G3BP1, GLRX, HAL, HBB, HOPX, HPGD, HSPA8, HSPH1, IDI1, IGFBP4, IGFBP5, IGHM, IL1R2, ISG20, JCHAIN, KIT,
KRT23, L1TD1, LBR, LTF, LYPLA1, MAD2L1, MAL, MALL, MAP4K4, MGLL, MMD, NDUFV2, NMI, NR1H2, NREP, NUP88, PAICS, PCNA, PDCD10, PDE2A, PLK1, POLE2, PSMC2, RBPMS, RFTN1,
RGS13, S100A12, S100A7, S100P, SCEL, SERPINE2, SMC4, SORL1, SOSTDC1, SPRR1A, SPTAN1, SPTBN1, SWAP70, TM4SF1, TMEM47, TOP2A, TSPAN13, TUBB3, TUBB4B, TYMS, UBE2C, UCHL3, VCAN, ZDHHC6, ZMYM2
